Set: MAS1L knockdown 96h PC3
Species: Homo sapiens
Database: Enrichr library L1000 Kinase and GPCR Perturbations
Set type: genes differentially expressed after knockdown, knockout, mutation or overexpression of the named gene
Resource: https://clue.io/

Up-regulated or higher (300):
PPP1R3A, IL4, VPS72, EPM2A, MYO7B, KCNG1, YPEL1, NEIL1, EGOT, GPR50, BRDT, CACNG1, WRNIP1, IQCE, NOVA2, ATP2B3, ADO, RPL7, DGCR6L, RDX, CDKL3, CADM3, GALR2, THAP4, LINC00328,
AP3B2, CRYZL1, NUDCD3, RIN3, IGKV4-1, SARDH, NEUROG2, RNPS1, OR2J3, N4BP1, CACNB1, EP300, SMIM14, CYB5R3, BMP10, PLEKHA1, SPX, SYN1, OPRD1, GTPBP1, BBS9, ZNF280A, NPVF, WDR45, MAP2,
OBP2A, GSDMB, WDR25, DNAJC13, ADRB3, TMOD2, TACC2, SEMA7A, HR44, CDK17, SUGP1, TPM2, TRAFD1, UCP3, CHRM4, DDR1-DT, TNP2, KIF24, NCR2, ALDOAP2, IL2, GPR176, WNT7A, MGC2889, CDON,
FOXB1, JCHAIN, ZNF205-AS1, ST8SIA2, BPGM, PRDM10, ALX4, KCNQ2, PROZ, RFX1, SH3TC1, E4F1, DUSP21, EPHA3, RBMY2FP, KRTAP2-4, WNT1, CEACAM4, KIAA0753, NPY6RP, LOC145678, THG1L, RPP38, PAK1, GRIA4,
MYOC, PPP1R37, TP53AIP1, KPNA6, CRHR2, NR3C1, KCNK13, MYF6, RPL24, H2AP, FGF8, POLR2E, IL3, BIN2, CASQ1, SHH, CCKAR, NYX, XCR1, STK38, DAXX, ADRA1B, TACR3, DRC11, LPAL2,
HES2, TMEM143, OR1A2, CHRNB4, RFX3, LOC100170939, CDKL2, GH2, TPT1P8, LIMS2, CADM1, CPPED1, CYBB, PKNOX1, ANKRD2, IKZF2, SHOX, DOCK6, LIMS3, MAPK8IP3, ACKR5, TRPC4, KIR2DL3, WSCD2, IRGQ,
GABRB3, SOCS1, CA5B, ZNF500, UNC5B, PSAP, BHMT2, BTG2, MAGEL2, ARID3A, ZNF778, CRB1, TAS2R3, RPS3A, MATCAP2, HPSE, NTN1, KNOP1, PTPA, FAM50A, IPCEF1, WNT11, OR1E1, CRLF2, GDF11,
TRMT112, DHX16, GABRG3, TUB, MAP3K13, NKX2-5, PGR, NOSIP, OR7A10, NPAP1, ABL1, LOC728855, MICOS10P1, SOX14, LOC389906, MORC1, ABI3BP, RBM26, DLX4, LOC92249, HOXA3, CCT8L2, ST3GAL5, ZMAT4, ARHGAP26,
CARD14, TESPA1, CBLB, CA6, BTRC, GDPD3, BTNL2, MELTF, NEURL1, NAA11, GAS1, OR6A2, ORC4, MYH13, F11, IL3RA, PACC1, CLEC16A, KDM5A, UBAP2L, RCBTB1, CATSPERG, LSR, LOC100130331, LINC00837,
ASCL3, TNFRSF4, KIR2DS4, KCNA1, MARCHF2, MC3R, GUCY1A2, THAP3, H2BC14, DNAJC28, ACKR2, PAX7, TBX6, SEC14L3, MPIG6B, PRKCE, NR2E3, NOL12, HCRTR1, CHAT, CRYGA, SNHG3, PAGE4, POFUT2, PRDM13,
LOC729799, CAMK2A, MLXIP, HDLBP, CRELD1, SMAD7, IFNW1, ARR3, PDGFD, TIMM8A, GPR75, SUSD5, THAP9, CHD2, SERPINA3, DRAP1, COQ8B, SSTR4, MUSK, SUGCT, HIPK2, DCAF8, FGF20, RBFOX2, GPR4,
LAMTOR5, CACNG3, HAUS7, FLJ22184, LOXL3, GBX1, APOBEC2, OR10J1, GLRA1, GPN2, CCZ1, PLXNB2, PTGIR, TFE3, MEG3, ERBIN, AP5Z1, MYT1, KIR3DL1, TPP2, PIP5K1C, AKT2, E2F2, VPS41, SGCD

Down-regulated or lower (300):
MAP1A, NDUFA3, NDUFS7, LRCH4, GYPE, PAPPA, GINS2, LY6G5C, CDC45, MORC2, CDC42EP4, PSMC2, POLQ, SUV39H1, KIDINS220, C2CD2L, CANT1, ADISSP, MTMR1, C3orf52, RBM48, TNFRSF10C, SUPT6H, ICMT, KBTBD4,
HBZ, PARP1, DCAF1, TPRKB, MAP2K6, ZNF142, GRTP1, RRM1, SNX4, TRAF6, IK, VWA8, TMPRSS5, NUP205, TRAM2, TEDAR, RBBP7, ASIC1, PCNA, SLC39A9, NUFIP1, MICB, RFC3, DDO, SNRNP27,
POLR2D, PSMC4, ANXA9, API5, CRTAP, RNF2, OAS2, CEP76, MTO1, TMEM214, SLC6A20, SELENOF, STEAP4, NTAQ1, TBKBP1, SAP30BP, KIR3DX1, EFCAB14, TMED10, PHF24, RPL30, NTRK3, ZNF473, UBE2D2, RPS2,
LIMD1, LIG4, SUCLG2, C2orf72, ATP7B, TAS2R16, PPP2R3C, ASMT, FAM120A, TCP11, FNTB, TIMELESS, AP4S1, ITGA10, DDX39A, LAMA1, IPO8, DKKL1, CABP2, PRKACG, TAF1, CPLX2, NUP85, SDAD1, RPN2,
AK4, KRABD4, OLAH, ANAPC13, COG2, C1orf116, SMC1A, SH2D1A, ZFYVE9, RPS3, ADAM30, PLEKHH3, LINC00474, SLC34A1, GNA12, TMPO, DPF1, TAF5, CYP2W1, EEF1A1, ALOX12B, OGFRL1, LCP1, GLRX3, PDCD1,
NOS3, LBR, FN3K, WDR33, HPRT1, CNTN6, CDK6, APAF1, EPO, RPL32, MAPK8, SEMA4A, RPS18, ZCCHC4, INTS7, RPS13, DCAF10, MSH6, MSL2, PITPNA, HYOU1, PTGER2, IRS4, ME2, TFAM,
FGF17, RFC2, TP53, RECK, MT1F, SRD5A3, TRIM28, ABCA7, NR1D2, DPP6, SOCS3, GOLGA2, LUC7L2, COIL, ZNF24, MSH3, N4BP2L2-IT2, TMEM50A, CREB1, HEATR1, STAG1, GLE1, MCM9, DNAI2, POLR2G,
SCAF11, NPHP4, GLB1, SLC30A5, ZSWIM8, RABIF, PLA2G2E, ARSD, IL36RN, SPIN1, TOR1AIP1, RNF8, MAN2B1, RPS24, LTBP3, SUZ12, ANK2, MDM2, TSPOAP1, MPC2, RAB8B, TAAR5, RPL23A, SON, MRPS2,
CHD9, SPAST, CALML4, APH1B, TSEN34, ZMYND10, GNG13, ACAT2, HFE, LCE2B, SHCBP1L, ATF7, ABCG4, PIK3R4, MDC1, KCNA4, MAX, ARHGAP6, PCDHB13, TMEM268, RPS10, GGPS1, PRKAB2, DUS4L, MIS18A,
UBE2C, ZNF45, RINT1, LYRM2, HKDC1, KCNV2, PPIA, SCAMP1, CASP8AP2, DNAAF8, RNASEH1, NAALADL1, ANKRD7, CINP, WDR83OS, PPP2R2D, STAG2, IQSEC1, UBXN8, SART3, ATF6B, KLF17P1, TCL6, FAM120C, COX16,
CCDC181, SFSWAP, XYLB, BLCAP, CHEK2, DEPDC1, MGAT4A, DCTN2, MACF1, EIF4H, KIF18A, KLHDC8A, PRIM1, RNPEPL1, CDK13, HNRNPA0, PIN1, POM121L9P, SRPK1, TACSTD2, SPC25, TIMM9, BRCC3, SUMO3, DBP,
FANCI, TCTN1, ZNF280B, FAM20B, EIF5, MID1, BUB1, FIP1L1, TMEM80, CENPS, ERLIN1, ADAM20, PIGP, GPR25, MIA2, CNGB3, ODF1, PPP4R2, SMPD1, INTS3, RAB3D, DENND5B, OGG1, MAP3K9, MFSD1
